FYN
Homo sapiens, Harmonizome dataset CM4AI KOLF21J CRISPRi Gene Perturbation Atlas

FYN proto-oncogene, Src family tyrosine kinase. This gene is a member of the protein-tyrosine kinase oncogene family. It encodes a membrane-associated tyrosine kinase that has been implicated in the control of cell growth. The protein associates with the p85 subunit of phosphatidylinositol 3-kinase and interacts with the fyn-binding protein. Alternatively spliced transcript variants encoding distinct isoforms exist. [provided by RefSeq, Jul 2008] (NCBI Entrez Gene Database, 2534)

Set type: gene perturbation
Association: gene-gene perturbation associations by differential expression of gene A following perturbation of gene B
Measurement: gene expression by RNA-seq

Increased expression (225):
EMCN, OTOA, CELA2A, PCDHGA11, KYNU, ISM2, AKNAD1, MOG, GRIN1, SDR16C5, EVPL, GLRB, NFIX, LRRC8C-DT, ANKRD42-DT, INSYN1, TGM2, SOWAHB, TPPP, CD53, C1orf162, IRF7, GAGE10, DSTYK, CRX,
ADGB, GRXCR2, CYP4A11, GJB3, KCNJ4, LYVE1, CEP295NL, LILRB3, TUBB8, TRPV6, MUC20, FAM81B, HIGD1C, CYGB, ANXA2R, WFDC13, CD22, DBH, ASCL5, CCDC83, LGI1, TRPC5OS, GALR3, VCX, RAC2,
SPACA3, SLC10A5, PMCH, SMPX, FRMPD1, OSGIN1, PPIAL4H, DNAAF1, PDF, PLCZ1, GC, PRDM7, SYT15, MROH5, LRRC70, ELOVL3, VN1R1, SMIM45, UBE2L5, TMEM225B, CABCOCO1, TRMO, GGTA1, PHF24, TMOD4,
PTH, MPPED1, CDKN2A, RASL10A, DNAJC5G, ROBO4, AKR1C2, EPPIN, PCDHB6, SLC35G5, ZNF467, STKLD1, SLC22A10, SLC12A3, C3orf80, TNFRSF14, IRF5, CCDC13, PRB4, TMEM229B, ERAS, HGD, KISS1, ERICH6B, C2orf66,
CTSW, KCNA7, CYP2A6, LYPD5, HSPA1L, POF1B, AMIGO1, NXF2B, LCNL1, OPRK1, NYX, LGALS12, IP6K3, SLC6A17, ZNF843, CHRNA6, ISL2, HLA-DQA2, TPPP3, BAHCC1, PCDHGA7, C7orf33, GABRR3, FBXL22, CPA3,
CPA4, KCNF1, SPHKAP, C1orf105, PTGDR, ANKRD33, LIMS3, LAMP3, PPP1R27, TEX29, FGF18, LCP2, RTN4RL1, RIIAD1, CCDC170, CCDC178, DMRTB1, CYP3A43, IFNE, APBB1IP, MEIS1, PRSS51, KCNK7, TMEM132D, PCDHGB1,
KLHL10, GPR150, TBPL2, OR3A3, PRSS55, KCNA5, KLHDC1, ANKRD62, HSPB7, MUC19, IKBKB, BCORL1, SLC29A2, EMP3, ATP6AP1, ITPRID1, PTGR2, RGPD6, CPNE5, MFSD12, SEC24A, FRMD4A, LYPD1, ALG5, SLC17A8,
AGBL1, RHBDL2, S100A13, NDUFB1, SLU7, SMAD3, MGAT3, RTKN2, TICRR, BMP8B, FJX1, WIPF1, GPR37, ID3, SH3KBP1, PRKCQ, LOC122526780, LOXHD1, CCDC163, NELL1, SERPINF2, HEMK1, H2AJ, EPB41, ZNF268,
PPARD, ZNF660-ZNF197, ZNF671, NFIA, IL15, TSR3, UQCRH, DNAJC17, AP3S2, ZFP90, TTF2, DLC1, PIK3C2A, PGCKA1, WFIKKN1, BRD9, EGFL6, TULP4, ATP5F1E, MGAT2, HIVEP1, USE1, RBM5, QRSL1, ZNF124

Decreased expression (93):
- ELOVL2 (ELOVL fatty acid elongase 2)
- CR1 (complement C3b/C4b receptor 1 (Knops blood group))
- TPH1 (tryptophan hydroxylase 1)
- C6orf163 (chromosome 6 open reading frame 163)
- IRF4 (interferon regulatory factor 4)
- LGALS7B (galectin 7B)
- SEMG1 (semenogelin 1)
- DEGS2 (delta 4-desaturase, sphingolipid 2)
- SFXN3 (sideroflexin 3)
- SFTPB (surfactant protein B)
- TMEM79 (transmembrane protein 79)
- CLPSL1 (colipase like 1)
- COL12A1 (collagen type XII alpha 1 chain)
- MMP10 (matrix metallopeptidase 10)
- LCN12 (lipocalin 12)
- CD101 (CD101 molecule)
- CTDSP1 (CTD small phosphatase 1)
- HSH2D (hematopoietic SH2 domain containing)
- ABCA9 (ATP binding cassette subfamily A member 9)
- FOXN4 (forkhead box N4)
- GSDMA (gasdermin A)
- DNAAF19 (dynein axonemal assembly factor 19)
- USP12 (ubiquitin specific peptidase 12)
- GDPD4 (glycerophosphodiester phosphodiesterase domain containing 4)
- SPACA9 (sperm acrosome associated 9)
- IGSF6 (immunoglobulin superfamily member 6)
- UNC93A (unc-93 homolog A)
- TEKT3 (tektin 3)
- OR56A3 (olfactory receptor family 56 subfamily A member 3)
- CAPN9 (calpain 9)
- CREG2 (cellular repressor of E1A stimulated genes 2)
- TNNI3K (TNNI3 interacting kinase)
- ARHGAP26 (Rho GTPase activating protein 26)
- PCNX4 (pecanex 4)
- LGI4 (leucine rich repeat LGI family member 4)
- TLNRD1 (talin rod domain containing 1)
- RGN (regucalcin)
- GDF3 (growth differentiation factor 3)
- PCSK2 (proprotein convertase subtilisin/kexin type 2)
- DPM3 (dolichyl-phosphate mannosyltransferase subunit 3, regulatory)
- GGH (gamma-glutamyl hydrolase)
- NUDCD1 (NudC domain containing 1)
- LRATD2 (LRAT domain containing 2)
- GPR155 (G protein-coupled receptor 155)
- IQUB (IQ motif and ubiquitin domain containing)
- POR (cytochrome p450 oxidoreductase)
- PTCD1 (pentatricopeptide repeat domain 1)
- DNM1L (dynamin 1L)
- TAC1 (tachykinin precursor 1)
- LYG1 (lysozyme g1)
- WSCD2 (WSC domain sialate O sulfotransferase 2)
- SERTAD1 (SERTA domain containing 1)
- MRAP (melanocortin 2 receptor accessory protein)
- TMEM50B (transmembrane protein 50B)
- AMOT (angiomotin)
- PKD1L1 (polycystin 1 like 1, transient receptor potential channel interacting)
- CTTNBP2NL (CTTNBP2 N-terminal like)
- DNAJC14 (DnaJ heat shock protein family (Hsp40) member C14)
- ADCY10 (adenylate cyclase 10)
- PCDHA9 (protocadherin alpha 9)
- VCPKMT (valosin containing protein lysine methyltransferase)
- FUT9 (fucosyltransferase 9)
- USP4 (ubiquitin specific peptidase 4)
- TRPS1 (transcriptional repressor GATA binding 1)
- GTPBP10 (GTP binding protein 10)
- SLC67A2 (solute carrier family 67 member 2)
- RIPOR1 (RHO family interacting cell polarization regulator 1)
- SLF2 (SMC5/6 complex localization factor 2)
- ALS2CL (ALS2 C-terminal like)
- AGL (amylo-alpha-1,6-glucosidase and 4-alpha-glucanotransferase)
- TAF4 (TATA-box binding protein associated factor 4)
- IFI6 (interferon alpha inducible protein 6)
- GPER1 (G protein-coupled estrogen receptor 1)
- GLYCTK (glycerate kinase)
- SEPTIN10 (septin 10)
- HCFC1 (host cell factor C1)
- ZNF215 (zinc finger protein 215)
- SCCPDH (saccharopine dehydrogenase (putative))
- LDLR (low density lipoprotein receptor)
- TRAK2 (trafficking kinesin protein 2)
- ZNF524 (zinc finger protein 524)
- RSRC1 (arginine and serine rich coiled-coil 1)
- BBOX1 (gamma-butyrobetaine hydroxylase 1)
- SIT1 (signaling threshold regulating transmembrane adaptor 1)
- SCARA3 (scavenger receptor class A member 3)
- RASSF5 (Ras association domain family member 5)
- ERVMER34-1 (endogenous retrovirus group MER34 member 1, envelope)
- BORCS5 (BLOC-1 related complex subunit 5)
- FLAD1 (flavin adenine dinucleotide synthetase 1)
- AKT3 (AKT serine/threonine kinase 3)
- ZNF442 (zinc finger protein 442)
- ABCG2 (ATP binding cassette subfamily G member 2 (JR blood group))
- YJU2B (YJU2 splicing factor homolog B)
